# Foxa1-Mediated Repression Tgf-Β Castration-Resistant GSE119757 1

Organism: Homo sapiens
Source: Enrichr library RNAseq Automatic GEO Signatures Human
Set type: genes differentially expressed between conditions of a GEO RNA-seq study

Up-regulated or higher (250):
ABCA3, ABCC4, ABHD2, ABL1, ACACA, ACLY, ACP3, ACSL3, ADAMTS1, ADAR, ADRA2A, AGPAT3, AGR2, ANKH, AP2B1, APMAP, APP, ARFGEF3, ARG2, ASPNAT, ATP11A, ATP13A3, ATP2A2, B4GALT5, BCHE,
BLTP2, C1orf116, CALD1, CALR, CANT1, CANX, CBX5, CDC42BPA, CDH26, CELSR2, CERS2, CHD3, CHDH, CLCN3, CLSTN1, CNOT1, CPD, CPNE3, CRAT, CSDE1, CYB561, DAG1, DDC, DEGS1, DENND11,
DHCR24, DNAJC10, DSEL, DSG2, DSP, DUSP4, DYNC1H1, EDEM3, EEF1A1, EEF2, EIF4B, EIF4G1, ELK4, ELOVL7, ENDOD1, EPRS1, ERBB2, ERBB3, ERGIC1, ERRFI1, FAAH, FAM111A, FGFRL1, FKBP10, FOLH1,
FOXA1, FYRD1, GALNT7, GANAB, GASK1B, GCN1, GCNT1, GDF15, GLG1, GOLGB1, GOLM1, GRB10, GSE1, GTF3C1, HDLBP, HECTD1, HERC3, HIPK2, HMGCR, HMGCS2, HSP90B1, HSPA8, HUWE1, HYOU1, IARS1,
IARS2, IGF2R, ITGB1, JAG1, KDM6A, KIF1A, KIF3B, LAMB2, LAMC1, LIFR, LIMCH1, LPAR3, LPCAT1, LRBA, LRIG1, LRP1, LRRC8D, LUZP2, MACF1, MAP7D1, MCCC2, MCTP2, MEGF8, MIA3, MMP16,
MTOR, MYCBP2, MYO5C, MYO6, NCAM2, NCAPD3, NCOR2, NEO1, NFIX, NKX3-1, NOTCH2, NRIP1, NUDT4, NUP210, NUP93, OGDH, OR51E1, OSBPL8, OTUD7B, PCK2, PDIA3, PDIA6, PEG3, PERP, PEX10,
PIGO, PLEKHB1, PLEKHH1, PLPP1, PLPP6, PLXNB2, PPP3CA, PRKD1, PRKDC, PRPF8, PRRC2A, PRRC2B, PRSS8, PRUNE2, PSAT1, PSD3, PTPRF, PTPRS, PXDN, RAB3B, RAB6C-AS1, RANBP2, RASSF3, RDH10, RDH11,
RHOU, RIMS1, RNF41, SACS, SASH1, SCAP, SCD, SCNN1A, SEC16A, SEC61A1, SEL1L, SEL1L3, SETD7, SIPA1L2, SLC12A7, SLC19A2, SLC1A5, SLC22A23, SLC22A3, SLC2A12, SLC30A4, SLC31A1, SLC38A2, SLC39A14, SLC39A6,
SLC41A1, SLC44A4, SLC45A3, SLC4A4, SLC7A1, SLC7A11, SLC9D1, SLITRK3, SNRNP200, SORD, SPDEF, SPECC1L, SPON2, SPTBN2, SREBF2, ST3GAL1, ST6GALNAC1, STC2, STEAP2, STT3A, TANC1, TAOK3, TBC1D1, TBC1D16, TBC1D4,
TLE3, TLN1, TMED10, TMEFF2, TMEM268, TMEM87A, TMPRSS2, TNFRSF19, TNK2, TOMM20, TP53I11, TRIM68, TSC22D3, TTYH3, TXNDC5, UGT2B11, UGT2B15, UGT2B17, UGT2B28, UTRN, WSB2, WWC1, XBP1, XPO6, XPOT

Down-regulated or lower (250):
ZNF75D, MT-CO2, CAMK2N1, PYGB, CMPK1, ECHS1, CNBP, PRDX6, ABCC5, MT-ND5, RTN1, MT-ND1, DHRS7, RPLP2, PPIA, MME, YWHAB, TPT1, PXN, LUC7L3, LAMB1, ITPRID2, RGS4, FTH1, GOLGA8A,
SOCS2, EEF1A2, HSD11B2, GAPDH, GRIN3A, MTRNR2L8, KLK2, F5, ANP32E, EFCAB11, TTC21B, CRIP2, MAF, RPL7A, GPAA1, ITM2B, MTARC1, GALNT3, TMEM184C, MT-CO1, MPZL2, KRT6B, SGK1, SSBP3, SSR3,
HIF1A, AIDA, SYAP1, RPS8, RAP2B, MICAL1, YBX1, HSP90AA1, MIF, DAPK1, OAT, GOLPH3, ARPC3, MT-CO3, ADGRG6, EVL, ALDH3A2, FOSL2, MMP7, TSPAN13, LGALS3BP, ERO1A, RHOB, GRHL2, ATP6V0E2,
MACROH2A1, RPL6, PHLDA2, GUCY1A1, GSR, LRRN1, GGT1, SLPI, SYT4, SOX9, DYNLL1, ACTB, RHOC, TBCA, TALDO1, ENC1, TUBB4B, UBB, H2AJ, GTF2H2, RPL24, HACL1, CDK19, CXADR, ID1,
ACADM, NME2, CCDC85A, CDKN1A, ARPC5, PEX2, JPT1, MT-ND4, MYL6, MAOA, TSPO, H3-3A, ABCD3, AP000769.1, SELENBP1, ZNF589, EPHX1, ZNF706, NAPA, NFIB, AMOTL1, OAZ1, FADS2, NACA, NAIP,
PTMA, MALT1, PPP2CB, ALDOA, RPL3, LRG1, ST13, MTRNR2L10, DSTN, PABPC1, YWHAZ, SHMT1, SERF2, VDAC1, EZR, NDUFB4, BANF1, POMP, RPL9P8, ACADVL, PRDX1, CLU, FBXL17, NHERF1, FKBP1A,
PDLIM5, UBC, MT-ND4L, CYB5A, C1orf21, GTF3C6, TUBA1C, HACD2, KLK4, THBS1, BROX, XIAP, PHF6, JUP, OGFRL1, HOMER2, EID1, RBM25, MT-CYB, DEPTOR, CBX3, CSPG4P10, LLGL2, BTG1, UQCRQ,
GIPC1, TSC22D1, MTRNR2L1, PKM, MTRNR2L12, SEMA3C, PITPNA, TPM1, TBC1D8, IL6R, GK5, CRISP3, RPLP0, IRF6, GALNT2, CAPN2, TUBA4A, MT-ND2, TACC1, LDHA, PAK1IP1, IFT57, RPS24, ENO1, IRX3,
ID2, CRYAB, RPL8, MT-ND6, RBBP7, PGAM1, NCOR1, TRPM8, HSPB1, MT-ATP6, IDH1, GAMT, ACAP3, ATP6V0D1, ASS1, RBM24, PPIF, LDOC1, RP11-124L9.2, TPI1, CKMT1A, MYLK, MTRNR2L4, GOLGA2P7, ZNF83,
FKBP5, INTS10, RXRA, TMSB4X, SLC7A8, CKS2, WIZ, RPS27L, NFIC, KRT6C, CSPG4P11, GADD45A, MAP2, KRT8, TLE1, CAP2, STX12, LRRFIP1, CKB, ARHGAP28, FZD1, FN1, CD47, MTATP6P1, S1PR3

Study: GSE119757
